# Endocytosis-Associated Rabgef1 Photoreceptors Leading GSE138672 1

Organism: Mus musculus
Source: Enrichr library RNAseq Automatic GEO Signatures Mouse
Set type: genes differentially expressed between conditions of a GEO RNA-seq study

Up-regulated or higher (250):
1700001F09Rik Abca7 Abcc3 Abcg2 Acmsd Acot13 Adgre1 Adss1 Agt Aif1 Ak8 Alox12b Ampd2 Apbb1ip Apobr Apoc1 Apoe Arfgap1 Arhgap45 Arhgef19 Arrb2 Atp10a Atp13a4 Atp1a2 Atp8b2
Atxn2l Atxn7l2 Axl Begain Bmp1 Brd7 Brme1 Bspry C1qa C1qb C1qc C3ar1 C4b Camk1 Cbs Ccdc22 Ccn1 Cd180 Cd33 Cd53 Cd9 Cenps Chlsn Clrn1 Col16a1
Col27a1 Col5a3 Cracdl Creb3l4 Csf1r Csf3r Csnk2a1-ps3 Cst7 Ctc1 Ctnnd1 Ctsb Ctss Ctsw Dennd5a Dnah10 Dock2 Dock8 Dpm2 Dtx3 Dusp1 Dxo Echdc3 Egr1 Ehhadh Entpd2
Ercc1 Fam217a Fam53b Fan1 Fank1 Fcer1g Fcrl2 Fdps Fermt3 Fezf1 Fmnl3 Fxyd1 Fyb1 Fzd10 Gal3st4 Galnt2 Gatm Gba1 Gba2 Gm10163 Gm12070 Gm12112 Gm12783 Gm21596 Gm3555
Gm6641 Gm6758 Gm973 Gm9869 Gpd1 Gpr34 Gpr37l1 Grn H2-Q4 Havcr2 Hdac7 Hexb Hexim1 Hmgb1-ps3 Hpgds Htra1 Hvcn1 Ifi30 Ifitm10 Ifitm3 Igf2bp2 Ighm Ikbke Ikzf1 Irf8
Isg15 Itgam Kank1 Kcnt1 Kif13b Kif27 Krt26 Lamc3 Ldlr Lgals3 Lgals3bp Llph-ps2 Lmo2 Lrrc36 Lrrc4c Lrrc75a Lss Ly86 Lyn Man2c1 Matcap2 Med26 Meis3 Mlf1 Mmp19
Mns1 Mpeg1 Ms4a6d Mxra7 Myo1f Naip2 Nbeal2 Ncf1 Ncf2 Nckap1l Ngrn Noc2l Nr4a1 Nrbp2 P2ry13 Paf1 Pcdhb6 Pcdhga3 Pcgf2 Pde1b Pea15a Peg10 Pgam1-ps2 Plce1 Plcg2
Pld2 Pld4 Plekhd1 Plpp3 Pnldc1 Pnlip Pola2 Ppfibp1 Ppp1r21 Prss33 Ptdss1 Ptges3-ps Ptgs1 Ptpn6 Ptprc Rab20 Rac2 Rarg Rasal3 Relt Rftn2 Rfx2 Rnase4 Rnf8 Rpsa-ps10
Shkbp1 Slc15a4 Slc25a34 Slc38a2 Slc5a7 Smim3 Smyd3 Sntb1 Socs7 Spata6l Spef1l Spon2 Ssh3 Sting1 Ston1 Syndig1 Tada1 Taf9 Tagap Tbkbp1 Tcirg1 Tekt2 Tert Tfr2 Tgm2
Thbs3 Tle2 Tlr2 Tlr7 Tlr9 Tmem119 Tmem63a Tnnt1 Trim3 Tsc22d4 Tyrobp Ubac1 Ubqln4 Vav1 Vps11 Vps16 Vsir Vwf Wscd1 Xkr8 Xlr Zfand2b Zfp12 Zfp512b Zfp598

Down-regulated or lower (250):
1700088E04Rik, 4833439L19Rik, A430033K04Rik, A830018L16Rik, Abhd14a, Ackr5, Acsl1, Adam21, AI429214, Akr1b8, Akt3, Ankfy1, Ap2a2, Apln, Aplnr, Apol7b, Arb2a, Arf6, Arl8b, Atf1, B3galt4, Bbs9, BC017158, Bcl6b, Bicd1,
Bmp15, Btbd8, Cab39l, Cadm2, Capza1-ps1, Cavin1, Cbll1, Ccbe1, Ccdc138, Ccdc166, Ccdc63, Ccnb2-ps, Cdk6, Cenpq, Cep104, Cfap126, Cited2, Clec11a, Cltrn, Cmya5, Cngb3, Cntln, Coa4, Coa6, Coch,
Col15a1, Cox17, Cox8b, Cpxm2, Crcp, Csn3, Dcp1a, Dhfr, Dmac2l, Dnaaf8, Duxbl1, Eif1a, Enox2, Epb41, Epb41l5, Exo5, Exoc8, Ext1, Fam124b, Fam174c, Fam81a, Fap, Fbln7, Fbxw9, Frmd6,
Fsbp, Fut9, Fxyd3, Fzd8, Garre1, Gclm, Gfpt1, Gm10033, Gm10778, Gm11225, Gm14403, Gm15421, Gm16199, Gm18609, Gm20422, Gm35549, Gm5909, Gnb3, Gpatch2l, Gpcpd1, Gpr143, Gskip, Gtf2h3, Gulo, Gulp1,
H1f2, Has3, Hilpda, Hint2, Hipk3, Hpdl, Hsp90b1, Ier5l, Ift22, Ift70a2, Immp1l, Immp2l, Inip, Itgb3bp, Kctd7, Kif18a, Mpp1, Kptn, Larp4, Lat, Ldb3, Ldhd, Lhfpl3, Lpcat2, Lvrn,
Lyrm7, Mad2l1, Map2, Marchf1, Mcm4, Med21, Med6, Mmp25, Morn2, Mpp7, Mrpl49, Mrps17, Mylip, Myrip, Naaladl2, Nabp1, Neurod1, Nmur2, Nol10, Nr6a1, Nup210l, Nup62cl, Obox6, Oprd1, Otos,
Pak5, Paqr4, Pcdh12, Pcdhgb8, Pde6h, Pdik1l, Pdzd11, Perp, Ggt1, Phactr2, Pithd1, Plppr5, Pon1, Pou3f2, Ppef1, Ppp1r3b, Prdx3, Prpsap2, Prr15, Psd2, Pspn, Pth1r, Rasgrf2, Rbm11, Rbm4,
Rgr, Ribc2, Robo4, Rpe65, Rprd1b, Sack1h, Samd7, Samtor, Sbk3, Scg5, Scn11a, Serinc5, Serpine3, Sh2d6, She, Ska2, Slc10a4-ps, Slc25a29, Slc25a47, Slc2a4, Slc39a12, Slc45a3, Slc5a2, Slc6a2, Slfn5,
Slx4ip, Smc4, Smim8, Smtnl2, Sostdc1, Sox10, Sox7, Spcs2, Spcs3, Spryd4, Ssu72, Stab2, Suv39h2, Tac1, Tbc1d19, Tbc1d30, Tbcc, Tbx15, Tfb2m, Thbs4, Tmem106c, Tmem59l, Tnfrsf19, Trf, Ttc33,
Tyw2, Tzmp1, Ube3a, Upk3b, Wdr25, Wfdc3, Rad51, Yars2, Zbtb10, Zdhhc15, Zdhhc21, Zdhhc7, Zfp113, Zfp133-ps, Zfp213, Zfp281, Zfp619, Zfp747l1, Zfp748, Zfp941, Zfp958, Zfp968-ps, Zic3, Zkscan1, Zwilch

Study: GSE138672
